# Tetracycline (hydrochloride)_A-427

Organism: Homo sapiens
Source: Harmonizome dataset Tahoe Therapeutics Tahoe 100M Perturbation Atlas
Set type: drug perturbation
Association: gene-drug perturbation associations by differential expression of gene following drug perturbation
Measurement: gene expression by RNA-seq

Tetracycline (hydrochloride) perturbation in A-427 cell line (Tahoe Therapeutics)

Increased expression (100):
HSP90AA1, HSP90AB1, AREG, RPS12, ANXA1, EHBP1, RPS3, RPS7, DST, PCBP2, CRIM1, YAP1, CSNK1A1, NFAT5, VMP1, HMGA2, TOP2A, LRBA, BNIP3L, CARD16, SRRM2, ENO1, SYT1, SYNE2, EIF2S2,
PDK4, PCDH9, MKI67, SMC4, UAP1, ERC1, MBD5, SPTBN1, DTNA, SERPINB2, HDGF, MTHFD2, RPS2, SESN2, DDIT3, ERO1A, NFE2L1, EPHA6, RPL21, MBNL1, CDC42BPA, TPM3, FTH1, RAB6A, PRELID2,
SRRM1, NSD1, TBK1, LRRC23, MARS1, DNAJC10, RPS17, PAIP1, NUP58, SPATS2, ARL15, TCEA1, BABAM2, EEF2, ATRX, ANP32B, NPM1, DRAP1, GFPT1, NFIB, SET, EIF4G1, EFNA5, PLK2, EIF4B,
JMJD1C, CAMK2D, ANKRD12, REV3L, HDAC9, WNK1, RPS26, EIF5, HYOU1, HEXIM1, ZNF146, PEG10, MDM2, INTS6, KDM6A, RPL37A, MCL1, TANC2, EPRS1, GOLPH3, KSR2, MCFD2, HSPA8, YTHDC1, ASCC3

Decreased expression (100):
- GAPDH (glyceraldehyde-3-phosphate dehydrogenase)
- ACTG1 (actin gamma 1)
- MYL12B (myosin light chain 12B)
- RPL35A (ribosomal protein L35a)
- ALDH1A1 (aldehyde dehydrogenase 1 family member A1)
- AHNAK (AHNAK nucleoprotein)
- ATP5F1B (ATP synthase F1 subunit beta)
- HNRNPA2B1 (heterogeneous nuclear ribonucleoprotein A2/B1)
- ITGB1 (integrin subunit beta 1)
- PCDH7 (protocadherin 7)
- SEMA3A (semaphorin 3A)
- TMSB10 (thymosin beta 10)
- DDX5 (DEAD-box helicase 5)
- TPT1 (tumor protein, translationally-controlled 1)
- BIRC3 (baculoviral IAP repeat containing 3)
- CELF2 (CUGBP Elav-like family member 2)
- EIF1 (eukaryotic translation initiation factor 1)
- SMURF2 (SMAD specific E3 ubiquitin protein ligase 2)
- PDE4D (phosphodiesterase 4D)
- IFIH1 (interferon induced with helicase C domain 1)
- BCHE (butyrylcholinesterase)
- RPS21 (ribosomal protein S21)
- EIF4A2 (eukaryotic translation initiation factor 4A2)
- FUS (FUS DNA/RNA binding protein)
- ZNF217 (zinc finger protein 217)
- MARCHF6 (membrane associated ring-CH-type finger 6)
- CUBN (cubilin)
- RPL34 (ribosomal protein L34)
- YBX1 (Y-box binding protein 1)
- LMO7 (LIM domain 7)
- TM4SF1 (transmembrane 4 L six family member 1)
- TRMT112 (tRNA methyltransferase activator subunit 11-2)
- HSP90B1 (heat shock protein 90 beta family member 1)
- GCG (glucagon)
- DLC1 (DLC1 Rho GTPase activating protein)
- CALM2 (calmodulin 2)
- TMEM41B (transmembrane protein 41B)
- LOC112694756 (uncharaterized LOC112694756)
- RPL38 (ribosomal protein L38)
- RPS15 (ribosomal protein S15)
- CANX (calnexin)
- RPL8 (ribosomal protein L8)
- RPS24 (ribosomal protein S24)
- ADGRG6 (adhesion G protein-coupled receptor G6)
- NDUFV2 (NADH:ubiquinone oxidoreductase core subunit V2)
- VIM (vimentin)
- DCBLD2 (discoidin, CUB and LCCL domain containing 2)
- UBC (ubiquitin C)
- MGAT4C (MGAT4 family member C)
- DEK (DEK proto-oncogene)
- HSPA5 (heat shock protein family A (Hsp70) member 5)
- NLGN1 (neuroligin 1)
- TMEM123 (transmembrane protein 123)
- BIRC2 (baculoviral IAP repeat containing 2)
- H1-0 (H1.0 linker histone)
- RPS23 (ribosomal protein S23)
- CLDN1 (claudin 1)
- KDM3A (lysine demethylase 3A)
- PPP2CA (protein phosphatase 2 catalytic subunit alpha)
- PPP6R3 (protein phosphatase 6 regulatory subunit 3)
- RPLP1 (ribosomal protein lateral stalk subunit P1)
- CCT5 (chaperonin containing TCP1 subunit 5)
- KRR1 (KRR1 small subunit processome component)
- RAB7A (RAB7A, member RAS oncogene family)
- RSL1D1 (ribosomal L1 domain containing 1)
- TXNRD1 (thioredoxin reductase 1)
- CMSS1 (cms1 ribosomal small subunit homolog)
- CCND1 (cyclin D1)
- TUBB (tubulin beta class I)
- NCAPD2 (non-SMC condensin I complex subunit D2)
- CNOT2 (CCR4-NOT transcription complex subunit 2)
- GNB1 (G protein subunit beta 1)
- CXADR (CXADR cell adhesion molecule)
- CDK12 (cyclin dependent kinase 12)
- SLC38A2 (solute carrier family 38 member 2)
- LMAN1 (lectin, mannose binding 1)
- RPL32 (ribosomal protein L32)
- ZNF638 (zinc finger protein 638)
- RPL11 (ribosomal protein L11)
- NUCKS1 (nuclear casein kinase and cyclin dependent kinase substrate 1)
- HSPA4 (heat shock protein family A (Hsp70) member 4)
- MMP12 (matrix metallopeptidase 12)
- RBMX (RNA binding motif protein X-linked)
- DYRK1A (dual specificity tyrosine phosphorylation regulated kinase 1A)
- RPS11 (ribosomal protein S11)
- ZBTB35 (zinc finger and BTB domain containing 35)
- NAP1L1 (nucleosome assembly protein 1 like 1)
- PPP2R2A (protein phosphatase 2 regulatory subunit Balpha)
- RPL4 (ribosomal protein L4)
- GNB4 (G protein subunit beta 4)
- GNAS (GNAS complex locus)
- RAB1A (RAB1A, member RAS oncogene family)
- THOC1 (THO complex subunit 1)
- GSK3B (glycogen synthase kinase 3 beta)
- PCNP (PEST proteolytic signal containing nuclear protein)
- CHCHD2 (coiled-coil-helix-coiled-coil-helix domain containing 2)
- CALR (calreticulin)
- ZFAND6 (zinc finger AN1-type containing 6)
- KHSRP (KH-type splicing regulatory protein)
- TGIF1 (TGFB induced factor homeobox 1)
